Gene list: ENAM
Species: Homo sapiens
Database: Harmonizome dataset LINCS L1000 CMAP CRISPR Knockout Consensus Signatures
Link: https://ncbi.nlm.nih.gov/gene/10117
Set type: gene perturbation
Association: gene-gene associations by differential expression of gene A following perturbation of gene B
Measurement: gene expression by L1000 assay

Increased expression (249):
KDM5D, DNAJA3, EIF1AY, PDGFC, HOPX, AKR1C3, GNAS, S100A2, NFATC3, GNA11, LYZ, AKR1C2, CST3, S100A8, AMIGO2, PHACTR2, TNS3, BCHE, FN1, AKR1C1, PPP1R3C, EFR3A, NOTCH2NLA, TPSAB1, KRT17,
TIMP3, DDX3Y, TENT5A, IGFBP1, HSPB8, CLU, MECOM, STK39, LIMS1, ELANE, SFTPB, MNAT1, ENPP1, COL4A6, IL18, BEX1, SPP1, SCGB1A1, FUCA1, HNMT, LRP8, C3, HBB, LBH, CITED2,
MICAL2, ENC1, SPRED2, SLC30A1, GNG10, ERBB3, ANOS1, ASPH, KIF3B, OSBPL10, LAPTM4B, SCAND1, TGFBI, APOA1, KRAS, S100A4, RPS4Y1, GUSBP3, PFN2, MAN2A1, KBTBD11, SMAD7, PLPP1, CXCL14, ELOB,
ACTG2, LMO3, C1QA, CD55, TBL1X, ADCY9, C1QB, SPARCL1, BPIFA1, BAD, COL4A5, RNASE1, PLA1A, FGA, UPK1B, UQCR11, MIR22HG, PFDN4, CCNG2, ADGRF5, MRPS30, MAOA, MRPL12, SFTPD, EPS8,
KRT10, TNFSF10, SOWAHC, KIF5B, NIT1, CMTM6, CASP8, SST, COG7, SLC34A2, COL2A1, TMEM100, ID1, IDH1, CLEC2B, RNPS1, MT1E, RRAGA, FGFR1, SCRG1, CST6, CNN3, APLP2, GOLPH3L, ABHD17A,
STC2, IL6R, UXT, KCTD5, RPL36, KMT5B, SETD5, CXADR, MAGEA3, CFD, CNPY3, TFPI, SFN, C4BPA, WFDC2, EPHX1, MBNL3, MBL2, SLC7A11, CST1, PDPK1, HMOX1, SLCO1B3, TXNDC9, USP9Y,
PYGL, CST4, FASTKD3, CD163, CXCL13, HPGD, FAM114A1, FNDC3B, ALOX5AP, CX3CR1, EZR, CPB2, SULT2A1, SIX1, SFTPC, SH3BGRL, TMEM41B, F13A1, ADGRG2, AIM2, RXRA, SLC35D1, HPGDS, PHF20L1, CRTAC1,
SCAF4, NPIPB3, NXN, CREB1, GSTA1, EMX2, ARHGAP44, ARMCX6, TIMP1, SF3B5, SLC24A3, CADM1, ZBTB35, SDF4, SFTPA2, FGG, PCSK6, WASL, SLC27A2, MARCHF1, NDUFAB1, MEA1, ATP5MG, MYCBP, SYT17,
OSMR, COX7A2, PDIA4, TNFRSF10B, NDUFA3, SERPIND1, SUB1, CXCL9, HACD1, FAM162A, APOC3, CNOT7, COXFA4, LYPD1, CCL20, MECP2, SLC20A1, SKIC2, ATP1B1, SNAI2, UQCC1, NUAK1, TMEM126B, ABCC3, CCNC,
LDOC1, NIBAN1, RPA3, SLCO2B1, CCR2, CYTL1, TAF4, DCAF6, HELZ, PLPPR1, FOXF1, TPRKB, ENTPD4, FZD5, DHRS2, HSD17B2, SHROOM2, DPP8, PLA2G2A, PYROXD1, TMEM267, CTH, SLC17A7, PRPS2

Decreased expression (249):
SSBP2, CXCL12, XIC, TFF1, MME, PBX3, SMC1A, HMGA1, PDZK1IP1, SFRP4, CYP1B1, MX1, CSGALNACT1, S100P, SFRP1, NEBL, SRPX, ADD3, OLFM4, SLC5A6, EIF5A, AOC1, IDH2, DAXX, GAS1,
RCAN1, ISG20, MYO1C, RNF167, RARRES1, DLD, LTF, ATF3, VNN1, ZFP36L2, LCN2, BEX4, GPR137B, S100A7, FAR2, HSPA2, PDE4B, ANK2, CRELD2, SCGB2A2, STK10, GRAMD1C, CCNB1, PDGFRA, TAGLN2,
THBS2, NID2, KLK10, STEAP1, WASHC4, CALB1, ETFB, TSPAN8, AEBP1, IGLL1, FMO1, AKAP12, MMP3, CTSK, PCSK1N, EEF1A2, RGS1, CLDN8, EGR3, GREM1, MZB1, IVNS1ABP, FGF1, PER1, CEP15,
DNAJC6, ABCA8, IFIT1, SHOX2, MMP7, PCDH9, ALCAM, TFRC, HTRA1, PRUNE2, FAM171A1, PI3, ANXA1, NT5E, RPS6KA2, ALDOB, DKK3, CD44, CCN2, IL2RG, SERHL2, TARP, TIE1, SLC12A2, GPRASP1,
MCTP1, SELL, RRAGD, SLC7A7, ADA, GPR183, PADI2, NRN1, MAP3K5, DCN, CIAO3, C5AR1, DLST, ANPEP, TUBB2B, SLC4A4, MDK, MYH10, TXNIP, AZGP1, DEPP1, IFRD2, ZEB1, IFIH1, HOXC6,
FTO, PDCD4, STAT5A, PRKAR2B, F12, XPO1, GPER1, AREG, LXN, PDZRN3, DPEP1, PLCL1, CDH1, CRISPLD2, TFPI2, TIMM17B, TUBB2A, EIF5, CAST, SORBS1, LAPTM5, BAX, UMOD, KLF6, CEMIP,
HEPH, ECM2, SNCA, ROBO1, KLK6, PDIA6, DNTT, NLGN4X, SYNE2, LGALS9, MMD, CTSZ, FAIM, GRB7, FBLN5, TCL1A, EPHB4, GATM, POU2AF1, PEG3, PDGFRL, DPYSL3, ERAP2, ITGA4, AHCY,
PTCH1, PCYOX1L, CLDN10, TARBP1, LTBP1, MAL, DDX11, SPARC, C1R, PDE4DIP, IFI35, NR2F1, LEFTY1, QKI, AGR2, ID4, CDKN1B, CLIP2, MACF1, OAS2, CCN5, CHST15, NELL2, ELOVL2, TPBG,
RAD23B, EPS8L1, FXYD5, ACLY, DEPTOR, SCD, LHFPL6, VNN2, DHRS3, LYPD3, LEPR, ARMCX1, PRKD1, SLC2A3, SCG5, ACP3, APOL2, TMC5, PALMD, AP2M1, COLEC12, ZNF331, HMGCS2, FXYD3, BLNK,
GPM6B, JPT2, CRISP3, TSPYL5, TPM2, ANP32B, FOS, TOR1A, ALDH1A3, DLK1, UBA7, ALDH1A1, GATD3, FKBP5, ATF4, CD79A, PDE8B, IL15, HOXB2, PSMB9, ACP5, PACSIN2, UPF3B, MAFF
